Organism: Homo sapiens
Source: Harmonizome dataset Tahoe Therapeutics Tahoe 100M Perturbation Atlas
Set type: drug perturbation
Association: gene-drug perturbation associations by differential expression of gene following drug perturbation
Measurement: gene expression by RNA-seq

Increased expression (100):
- PTMA (prothymosin alpha)
- FTH1 (ferritin heavy chain 1)
- DDIT4 (DNA damage inducible transcript 4)
- HSP90AB1 (heat shock protein 90 alpha family class B member 1)
- TMSB10 (thymosin beta 10)
- HSP90AA1 (heat shock protein 90 alpha family class A member 1)
- RPS3 (ribosomal protein S3)
- LAMB3 (laminin subunit beta 3)
- MUC4 (mucin 4, cell surface associated)
- HMGB2 (high mobility group box 2)
- S100A6 (S100 calcium binding protein A6)
- KLF6 (KLF transcription factor 6)
- ARL6IP1 (ARL6 interacting reticulophagy regulator 1)
- MT2A (metallothionein 2A)
- RPL18 (ribosomal protein L18)
- GPRC5A (G protein-coupled receptor class C group 5 member A)
- RPS7 (ribosomal protein S7)
- WFDC2 (WAP four-disulfide core domain 2)
- KPNB1 (karyopherin subunit beta 1)
- DHRS7 (dehydrogenase/reductase 7)
- RPL36 (ribosomal protein L36)
- BZW1 (basic leucine zipper and W2 domains 1)
- IFI27 (interferon alpha inducible protein 27)
- EIF2S2 (eukaryotic translation initiation factor 2 subunit beta)
- KRT17 (keratin 17)
- EIF3A (eukaryotic translation initiation factor 3 subunit A)
- DRAP1 (DR1 associated protein 1)
- ATP1B1 (ATPase Na+/K+ transporting subunit beta 1)
- RACK1 (receptor for activated C kinase 1)
- VIM (vimentin)
- SACK1A (scaffolding CK1 anchoring protein A)
- ZFP36L1 (ZFP36 like 1 zinc finger CCCH-type)
- PLAUR (plasminogen activator, urokinase receptor)
- RPS12 (ribosomal protein S12)
- RPS27 (ribosomal protein S27)
- KDELR1 (KDEL endoplasmic reticulum protein retention receptor 1)
- PLPP6 (phospholipid phosphatase 6)
- GPBP1 (GC-rich promoter binding protein 1)
- MTCH1 (mitochondrial carrier 1)
- PPP1R15A (protein phosphatase 1 regulatory subunit 15A)
- CD9 (CD9 molecule)
- SOX4 (SRY-box transcription factor 4)
- PTP4A2 (protein tyrosine phosphatase 4A2)
- NR2F2 (nuclear receptor subfamily 2 group F member 2)
- TACSTD2 (tumor associated calcium signal transducer 2)
- RNASEH2A (ribonuclease H2 subunit A)
- RPL12 (ribosomal protein L12)
- LSR (lipolysis stimulated lipoprotein receptor)
- GPX4 (glutathione peroxidase 4)
- SNX6 (sorting nexin 6)
- LIPH (lipase H)
- ANP32B (acidic nuclear phosphoprotein 32 family member B)
- C3 (complement C3)
- ELF3 (E74 like ETS transcription factor 3)
- FAM162A (family with sequence similarity 162 member A)
- GNAI3 (G protein subunit alpha i3)
- SERINC1 (serine incorporator 1)
- RPL22L1 (ribosomal protein L22 like 1)
- SEC62 (SEC62 preprotein translocation factor)
- SEMA4B (semaphorin 4B)
- ZBTB7A (zinc finger and BTB domain containing 7A)
- SRP54 (signal recognition particle 54)
- SET (SET nuclear proto-oncogene)
- PLOD2 (procollagen-lysine,2-oxoglutarate 5-dioxygenase 2)
- ENO1 (enolase 1)
- COX6C (cytochrome c oxidase subunit 6C)
- PABPN1 (poly(A) binding protein nuclear 1)
- DAZAP1 (DAZ associated protein 1)
- BAZ1A (bromodomain adjacent to zinc finger domain 1A)
- CHMP5 (charged multivesicular body protein 5)
- EGR1 (early growth response 1)
- SRSF11 (serine and arginine rich splicing factor 11)
- MYL12B (myosin light chain 12B)
- INHBA (inhibin subunit beta A)
- CAVIN1 (caveolae associated protein 1)
- SUPT5H (SPT5 homolog, DSIF elongation factor subunit)
- EIF5B (eukaryotic translation initiation factor 5B)
- RAP2B (RAP2B, member of RAS oncogene family)
- ADGRE5 (adhesion G protein-coupled receptor E5)
- PLAAT3 (phospholipase A and acyltransferase 3)
- COXFA4 (cytochrome c oxidase associated subunit FA4)
- CLIC1 (CLIC family member 1)
- TMF1 (TATA element modulatory factor 1)
- RAI1 (retinoic acid induced 1)
- PPIG (peptidylprolyl isomerase G)
- CBX3 (chromobox 3)
- UBE2B (ubiquitin conjugating enzyme E2 B)
- KCNK1 (potassium two pore domain channel subfamily K member 1)
- NPEPPS (aminopeptidase puromycin sensitive)
- S100A11 (S100 calcium binding protein A11)
- SLC38A1 (solute carrier family 38 member 1)
- GADD45GIP1 (GADD45G interacting protein 1)
- PSMD7 (proteasome 26S subunit, non-ATPase 7)
- PAIP1 (poly(A) binding protein interacting protein 1)
- RPL17-C18orf32 (RPL17-C18orf32 readthrough)
- SKAP2 (src kinase associated phosphoprotein 2)
- GOLGA2 (golgin A2)
- FTL (ferritin light chain)
- RPL36A (ribosomal protein L36a)
- PLAU (plasminogen activator, urokinase)

Decreased expression (100):
GAPDH, PABPC1, ACTG1, RPL35A, AHNAK, POTEF, NDRG1, DSG2, RPS6, ABTB2, CANX, FAM3C, ERO1A, TSC22D2, UBC, MACF1, KRT7, ITGB1, RPS15, RBM39, HLA-B, EIF4A2, RPS23, FNDC3B, ZSWIM6,
HSP90B1, UBE2H, GOLGB1, NAV2, ARHGAP26, RPL8, ATP5F1B, HNRNPA2B1, PPDPF, PCLO, G0S2, KRT8, FLNB, TGM2, PARP14, EEF1A1, EPS8, WWC1, TM4SF1, SMURF2, S100A10, TNFRSF21, EMP1, PPP6R3, HIVEP2,
NEDD4L, EIF1, PICALM, BRD4, PARD6B, CTNND1, B4GALT5, UBR5, DDX5, RPS5, INTS6, NRIP1, ERBIN, DEK, CD2AP, TEAD1, SENP6, SLC38A2, IGFBP3, TBL1XR1, ADAR, TAPBP, HUWE1, HNRNPA1, MYH9,
CTNNA1, FGD4, DYRK1A, AGAP1, ERC2, PARD3, LY6E, DSPP, RASA2, CASK, BBX, ARRDC3, DCBLD2, HLA-C, RPS11, CDCP1, TRIO, PHLDB2, RPS10, SRSF3, TAOK1, PTPN14, CD44, DUSP5, NAMPT

Set: Canagliflozin (hemihydrate)_Panc 03.27
Canagliflozin (hemihydrate) perturbation in Panc 03.27 cell line (Tahoe Therapeutics)
